Gene set: CASK knockdown 96h MCF7
Species: Homo sapiens
Database: Enrichr library L1000 Kinase and GPCR Perturbations
Set type: genes differentially expressed after knockdown, knockout, mutation or overexpression of the named gene
Resource: https://clue.io/

Up-regulated or higher (300):
AAGAB, ACOX3, ACTR5, ADAM30, ADCY10, ADGRB3, ADGRF1, ADGRV1, AFTPH, AGAP2, AGBL5, AGFG2, AKAP10, AMELX, ANKRD36BP2, ANKS1B, ANP32CP, AP4E1, AQR, ARHGEF15, ATG10, ATP8B3, ATXN3L, B3GALT1, BMP3,
BMP8A, BMP8B, BPNT1, C14orf93, C22orf46P, C3orf36, CARD14, CCDC121, CCDC87, CCKAR, CCR4, CCT6B, CCT8L2, CCZ1, CDH20, CDK13, CDON, CERNA1, CFAP43, CHAT, CHRNB4, CLEC2D, CMKLR1, CPLANE1, CPLX2,
CRHR1, CSN1S1, CT62, CTAGE1, CTAGE11P, DCLK2, DELEC1, DIAPH2-AS1, DIAPH3, DKFZP434C153, DLGAP2, DLK2, DMC1, DNAH2, DNAJC16, DRD3, DSCR4, DSTNP2, DTNB, DUS4L, DYNC2LI1, EEF1G, EFCC1, EFNB3, EIF1B,
ELAC1, ESS2, ETV2, FAM149B1, FAM204A, FAM234B, FAM86C1P, FASLG, FCGR1A, FGFR2, FRMPD4, FSHR, GARNL3, GCKR, GCM2, GCNT4, GLRA1, GNAO1, GNAT3, GP5, GP6, GPR31, GPX5, GRIN2C, GRM5,
GRM7, GRTP1, H3C12, HES2, HESX1, HEXA-AS1, HIF3A, HLA-DOA, HLA-DRB4, HR44, HRH3, HRH4, HTR7P1, ICA1, IFNA14, IFNA16, IFNA2, IFNA4, IFT52, IGSF9B, INPP5B, INTS15, IQCK, JAK3, KCTD17,
KIAA0408, KIAA0509, KIAA1661, KIF24, KIR2DL3, KIR2DL4, KLHL23, KLRA1P, KNL1, KRT37, LARP7, LCOR, LINC00588, LOC100127886, LOC100130741, LOC100134713, LOC100287483, LOC100505960, LPCAT3, LRRC75B, LRRN2, LYZL6, MAGEC3, MAGI2, MAGOH2P,
MAP2K5, MAPK11, METTL2B, MFAP1, MLNR, MMP20, MROH7, MTNAP1, MUSK, MYT1L, NEU3, NOL10, NOVA2, NOX3, NPAP1, NPBWR2, NPHP1, NPVF, NPY2R, NSUN7, NUDCD3, NUDT7, NYX, OR11A1, OR2B2,
OR2J2, OR2J3, OR2W1, OR3A1, OR3A2, OR7E24, OVOL2, OXCT1, PAK6, PAPOLG, PARP11, PBOV1, PDE4A, PLA2R1, PLEKHA8P1, POFUT2, POU6F1, PPBPP2, PPFIA3, PPIAL4A, PRO2012, PROP1, PRPS1L1, PRUNE1, PTGDR2,
PURG, PVT1, QTGAL, RAB33B, RAVER2, RBMY2FP, RELA, RHPN1-AS1, RIC8B, RPGRIP1L, RPL10, RPL28, RPL3, RPL30, RPL8, RPLP1, RPLP2, RPS13, RPS27, RPS2P45, RPS3A, RPS4X, RPS7, SCAND2P, SCAPER,
SCN2B, SEC14L5, SEC24D, SIRT3, SLC22A13, SLC24A1, SLC2A4, SLC39A9, SLC6A2, SNTB2, SOX15, SP3P, SPO11, SPTLC3, SRD5A3, SSX7, SYF2, TAAR2, TAAR5, TACR1, TAF4, TAS2R16, TAS2R8, TBL1Y, TBX5,
TCP10L3, TDRKH, TEX13A, TEX15, TIAM2, TIGD6, TIMM22, TMEM121, TMOD2, TPSD1, TRAF2, TRGV5, TRMT44, TSKS, TTLL1, TUBA8, UBE3A, ULK4, USP29, VHL, WDR83OS, WRNIP1, WWOX, ZBTB3, ZFP30,
ZFP64, ZKSCAN5, ZMAT5, ZMYM6, ZNF157, ZNF214, ZNF221, ZNF234, ZNF235, ZNF277, ZNF287, ZNF3, ZNF343, ZNF355P, ZNF43, ZNF460, ZNF471, ZNF571, ZNF576, ZNF695, ZNF696, ZNF780B, ZNF80, ZNF813, ZSCAN32

Down-regulated or lower (300):
RPL41, PRAMEF12, RRP8, H2BC12, CYP2A7P1, GRIP2, CPA2, PCDHB1, CLDN11, OVOL1, EMX1, CACNB1, LINC01565, AMOT, TTC22, GRIA4, ZC3H7B, AMH, CETN1, KRT84, RAB7A, POU3F3, FRAS1, EXTL1, CTSZ,
PCYT1A, KCNH4, CTSD, POLR1D, SP2, EWSR1, OSBP2, ZBTB7C, ARID4B, MYH15, RACK1, RPL19, MGAT3, H2BC15, C6orf15, PDCL, OR2H1, FOXO3, AMBRA1, MASP2, CASK, GJC2, PAPPA2, VAV2, IAPP,
KLHL1, RIMS2, CDX4, TRPC2, CDK4, DGKQ, PIWIL2, CCDC33, PCDHA10, SRF, RPS10, COL19A1, FNDC3A, DTX3, CASP10, GPR135, ACSL6, ABO, NFRKB, DBF4B, PRODH2, ATP6AP2, CELF1, NPTXR, RNF126,
TPT1, RGS12, MC1R, APC, ADAM20, ANKRD40, IL22, LOC644450, LMTK2, USH1C, SLC12A6, TUB, HS6ST1, MYBPC3, GPR37L1, EEF1A2, DSTYK, ADORA1, CEBPB, BMP1, TFDP3, LCN1, SQSTM1, IGHG1, REG1CP,
MCF2, KRT36, THOC5, GALR1, LINC01711, FGF22, GUCY1A2, LIMK1, PTPN1, ME2, S100A13, ACTL7B, DKK4, ITSN1, SLC1A7, TMPRSS5, HTATSF1, GPR50, PADI4, HTT, BACE1, NFE2L2, DDX51, PCDHGC3, OR2S2,
RSU1, SLC67A1-AS, FETUB, RREB1, ATF6B, ZNF408, BIRC7, FEM1B, XRCC6, SOX13, PCDHGA9, ASS1, DOLPP1, H2BC11, NCLN, CELA2B, CEP164, FN3K, UNC5B, CYTH3, WNT11, ACTR3, PDE6A, AANAT, INS,
TUBG1, PCDHA2, CYRIB, STAB2, BTN2A3P, ZNF224, RANBP2, VCX2, OR7C2, GSG1, ZFY, PEX16, LMX1B, PCDHGA1, ART1, PDIA2, YBX3, MAP4K5, OXT, SIGLEC7, FGF23, CELA2A, EMILIN2, SLC45A2, DCAF13,
HFE, MGAT5, CNTN6, HOXB7, ASIC4, CRYBB3, CHMP4A, TSSK2, GUCA1B, CSNK1E, ZNF324B, KCNJ5, TEX28, FLJ11710, RXFP3, RPL18, GTF2E2, HNF4A, STX17, PKD2L1, OR12D2, RGR, BTBD7, APOL5, COPS7B,
SNX29, KMT2D, NECTIN1, HDAC2, GSN-AS1, PPP2R2A, HSP90AA1, MCUR1, CDKL5, TTC38, HOXA6, CHRNA2, MIA2, SLC75A1, TMED1, PLA2G2E, NR2C1, DYRK1A, IFNA6, GOLIM4, LDHAL6B, CD5L, PUF60, CDKN2A-AS1, GTF3C5,
MTMR3, VASP, TSPY1, RPGRIP1, PTCH2, CNGB3, UBR4, RPL35A, TNK2, CCDC57, PRSS23, GCGR, CISD1, PLEKHG6, CNTN2, ARK2N, CEP97, NRL, SAFB, REEP4, UBE2A, PQBP1, PCDHGB5, FSCN2, HAAO,
PKM, ASMTL-AS1, SSTR1, DUSP11, HOXD9, HUWE1, ANGPT4, NUP188, POLR1F, GTPBP8, PCDHGA3, CTRC, ZSCAN9, RRP7A, RPL23A, YY2, ELP3, CACNG5, ZNF821, ACO2, RPS18, FGF20, BMS1, RPL32, CHST3,
SUPT6H, APEX1, ERICH1, HEXA, TRMO, CFAP70, MOS, RPN1, PRDX2, LY6G6E, ATP6V0A1, CASR, TDRD1, PPIA, LOC100507009, CR1, RBBP9, NPPA, MED14, PSMD2, NPPC, VARS1, NOD1, TRAF6, TULP1
